Gene list: CPC014 MCF7 24H-gr-239-10.0
Species: Homo sapiens
Database: Enrichr library LINCS L1000 Chem Pert
Set type: genes differentially expressed after treatment with a drug or compound
Resource: https://clue.io/

Up-regulated or higher (57):
- ITGB5 (integrin subunit beta 5)
- DDB2 (damage specific DNA binding protein 2)
- NPAS2 (neuronal PAS domain protein 2)
- NBR1 (NBR1 autophagy cargo receptor)
- ARPC2 (actin related protein 2/3 complex subunit 2)
- CLN3 (CLN3 lysosomal/endosomal transmembrane protein, battenin)
- NR1H2 (nuclear receptor subfamily 1 group H member 2)
- KBTBD2 (kelch repeat and BTB domain containing 2)
- PLEKHH3 (pleckstrin homology, MyTH4 and FERM domain containing H3)
- EIF4E2 (eukaryotic translation initiation factor 4E family member 2)
- CNTFR (ciliary neurotrophic factor receptor)
- FEZ2 (fasciculation and elongation protein zeta 2)
- ERGIC3 (ERGIC and golgi 3)
- SYNGR3 (synaptogyrin 3)
- BNC2 (basonuclin zinc finger protein 2)
- APEH (acylaminoacyl-peptide hydrolase)
- ASB4 (ankyrin repeat and SOCS box containing 4)
- PTK2B (protein tyrosine kinase 2 beta)
- CFLAR (CASP8 and FADD like apoptosis regulator)
- EDEM3 (ER degradation enhancing alpha-mannosidase like protein 3)
- UBQLN2 (ubiquilin 2)
- TBC1D1 (TBC1 domain family member 1)
- NPAT (nuclear protein, coactivator of histone transcription)
- MEIS3P1 (Meis homeobox 3 pseudogene 1)
- LOXL1 (lysyl oxidase like 1)
- DLAT (dihydrolipoamide S-acetyltransferase)
- NOC2L (NOC2 like nucleolar associated transcriptional repressor)
- EP300 (EP300 lysine acetyltransferase)
- SYNRG (synergin gamma)
- CEP76 (centrosomal protein 76)
- FBXO24 (F-box protein 24)
- CALD1 (caldesmon 1)
- USP14 (ubiquitin specific peptidase 14)
- MAP2K4 (mitogen-activated protein kinase kinase 4)
- HDGFL3 (HDGF like 3)
- CAPG (capping actin protein, gelsolin like)
- PROS1 (protein S)
- ESR1 (estrogen receptor 1)
- AMDHD2 (amidohydrolase domain containing 2)
- AKR7A2 (aldo-keto reductase family 7 member A2)
- CD81 (CD81 molecule)
- COPZ1 (coat protein complex I subunit zeta 1)
- SH3BP5 (SH3 domain binding protein 5)
- ACAA2 (acetyl-CoA acyltransferase 2)
- CASKIN2 (CASK interacting protein 2)
- ADH5 (alcohol dehydrogenase 5 (class III), chi polypeptide)
- ARHGAP25 (Rho GTPase activating protein 25)
- ENDOU (endonuclease, poly(U) specific)
- IL21R (interleukin 21 receptor)
- ANKRD12 (ankyrin repeat domain 12)
- ITGA2B (integrin subunit alpha 2b)
- PLPBP (pyridoxal phosphate binding protein)
- HGD (homogentisate 1,2-dioxygenase)
- DDX31 (DEAD-box helicase 31)
- MBNL2 (muscleblind like splicing regulator 2)
- TAF6 (TATA-box binding protein associated factor 6)
- CEP164 (centrosomal protein 164)

Down-regulated or lower (62):
ABCC8 ACTB AHCYL2 APOC4 ARFIP2 ASB1 ASGR2 ATP6V1D CCR1 CD44 CD7 CDC23 CDC6 CES3 CHRNG CHTOP CLINT1 CNTLN COL8A1 DAXX DECR2 DHRS2 DNASE2 DPT DSCR4
DUSP3 DVL3 ESRRA FBRS FGFR2 FKBP4 GABRA6 GNG11 HHEX HROB HYOU1 IGL IKBKB IL27RA MNAT1 NET1 NIBAN1 NR2E3 NUSAP1 OXCT1 PLSCR1 PRB1 PSMC6 PTGS1 PVRIG
RPN1 RRN3 SGCB SIRT5 SPDL1 STAT5B TNPO2 WASHC3 ZSCAN18 ZSCAN2 ZSCAN5A ZSWIM1
